BRD-K65182930_NVP-AUY922_HS578T_3_h_1.11_um
Homo sapiens, Harmonizome dataset LINCS L1000 CMAP Signatures of Differentially Expressed Genes for Small Molecules

Set type: small molecule perturbation
Association: gene-small molecule associations by differential expression of gene following small molecule perturbation
Measurement: gene expression by L1000 assay

Increased expression (42):
LEF1, RGS2, HSPA8, DDIT4, SLC1A4, MAGEA6, HSPA6, DDIT3, KRT7, CXCL8, HSPD1, MMP10, EIF1AY, IGKV3-20, ASNS, DDX3Y, PIR, ALDH1A1, SPR, RGS4, PENK, HERPUD1, TPD52L1, DNAJB2, MAGEA1,
MUC5B, SPP1, IGHD, CHAC1, 1060P11.3, KDM5D, MAGEA12, DNAJB1, MAGEA3, HMOX1, TNFSF10, BPGM, CLU, CPS1, SLC7A11, HSPH1, BAG3

Decreased expression (22):
ANGPTL2, AREG, CD24, CD36, CLC, CPE, FABP4, FHL1, FZD7, GREM1, ID4, IER3, IFI6, IGF1, MEIS2, NT5E, PEG10, RNASE2, SDC4, SPARC, TIPARP, UCHL1
